Gene list: BRD-A14574269_-666_A549_24.0_h_10.0_um
Species: Homo sapiens
Database: Harmonizome dataset LINCS L1000 CMAP Signatures of Differentially Expressed Genes for Small Molecules
Set type: small molecule perturbation
Association: gene-small molecule associations by differential expression of gene following small molecule perturbation
Measurement: gene expression by L1000 assay

Increased expression (47):
- CD74 (CD74 molecule)
- WT1 (WT1 transcription factor)
- TCF21 (transcription factor 21)
- SOX13 (SRY-box transcription factor 13)
- SULF1 (sulfatase 1)
- PTGER4 (prostaglandin E receptor 4)
- IDO1 (indoleamine 2,3-dioxygenase 1)
- MEIS2 (Meis homeobox 2)
- DOK5 (docking protein 5)
- DENND1B (DENN domain containing 1B)
- CLIC5 (CLIC family member 5)
- FHOD3 (formin homology 2 domain containing 3)
- GPNMB (glycoprotein nmb)
- IQGAP1 (IQ motif containing GTPase activating protein 1)
- CYP4B1 (cytochrome P450 family 4 subfamily B member 1)
- RFNG (RFNG O-fucosylpeptide 3-beta-N-acetylglucosaminyltransferase)
- LAPTM5 (lysosomal protein transmembrane 5)
- S100A8 (S100 calcium binding protein A8)
- PCP4 (Purkinje cell protein 4)
- TRIB2 (tribbles pseudokinase 2)
- RHOBTB3 (Rho related BTB domain containing 3)
- SLC14A1 (solute carrier family 14 member 1 (Kidd blood group))
- RAB21 (RAB21, member RAS oncogene family)
- RGS1 (regulator of G protein signaling 1)
- SOCS2 (suppressor of cytokine signaling 2)
- CDC42EP3 (CDC42 effector protein 3)
- RCBTB2 (RCC1 and BTB domain containing protein 2)
- TMEM158 (transmembrane protein 158)
- SELENBP1 (selenium binding protein 1)
- OBSL1 (obscurin like cytoskeletal adaptor 1)
- FXYD6 (FXYD domain containing ion transport regulator 6)
- NDNF (neuron derived neurotrophic factor)
- CCN2 (cellular communication network factor 2)
- HLA-DPA1 (major histocompatibility complex, class II, DP alpha 1)
- SLC25A1 (solute carrier family 25 member 1)
- DPYSL3 (dihydropyrimidinase like 3)
- HBEGF (heparin binding EGF like growth factor)
- FGFR2 (fibroblast growth factor receptor 2)
- GBP1 (guanylate binding protein 1)
- GSDMB (gasdermin B)
- CRKL (CRK like proto-oncogene, adaptor protein)
- VEGFA (vascular endothelial growth factor A)
- ZBED2 (zinc finger BED-type containing 2)
- HSD17B6 (hydroxysteroid 17-beta dehydrogenase 6)
- CXCL9 (C-X-C motif chemokine ligand 9)
- LPAR6 (lysophosphatidic acid receptor 6)
- CXCL10 (C-X-C motif chemokine ligand 10)

Decreased expression (39):
PIK3R1, SERPINE1, AKR1C2, ITGAV, LMO2, MLF1, AKR1C1, RCN1, TM4SF1, AGR2, NETO2, ALDH1A3, PLAAT3, ZMYM2, RPL27A, MLLT11, UGT2B28, CXCL5, AKR1B10, IGFBP6, LAMC1, CDKN2A, TUBB6, POLR2I, ALDH1A1,
SPINK1, 1060P11.3, AKR1C3, TFPI2, ANXA1, RPS11, NFIB, MMP7, TNFRSF10B, ELK3, UCHL1, GABRP, TM4SF4, RPL38
